Sporidesmin A-0.15 uM in DMSO-Rat-Primary rat hepatocytes-0.67d
Rattus norvegicus, Enrichr library DrugMatrix

Set type: genes differentially expressed in rat or human cells and tissues after a compound
Resource: https://ntp.niehs.nih.gov/drugmatrix/

Up-regulated or higher (279):
Abcc2, Abhd2, Abi1, Acaa1b, Acadvl, Acly, Acox1, Acsl4, Acta1, Acta2, Adipor2, Adm, Adora3, Afg3l2, Agrn, Agt, Ahdc1, Akr1b15, Akr7a3, Aldh3a2, Amigo3, Ap2m1, Apoa2, Apol9a, Arl6ip5,
Atg16l1, Atp6v0b, Atp6v1a, Bach1, Bag3, Bnip3l, Bzw1, C17h6orf62-ps1, Cacul1, Calm2, Carhsp1, Cavin3, Ccdc86, Ccng1, Cdkn1a, Cdv3l1, Cfl1, Chac1, Cideb, Clp1, Clpx, Cnn2, Cnot9, Cox5a, Crb3,
Creg1, Creld2, Ctsl, Cul3, Cxcl10, Cxcl16, Cxcl9, Cyp2c11, Cyp2c6, Cyp3a23-3a1, Daam1, Dazap1, Ddit4l, Ddx24, Desi2, Dgat2, Diaph1, Dnajb6, Dnajb9, Dnajc3, Dnpep, Dstn, Dusp2, Dynll1, Eef2,
Eif2s1, Eif4a1, Erp29, Etf1, Ethe1, F10, Fabp7, Fam111a, Fam162a, Fam32a, Fam98a, Fbl, Fbxo9, Fetub, Fosl1, Gclc, Gclm, Glod5, Glyatl2, Gnmt, Gnptg, Gpx2, Gpx3, Gspt1, Gsta2,
Gtf2b, H1f0, H2ax, Habp4, Haus8, Higd1a, Hmg20b, Hprt1, Hrg, HSD3B, Hspa5, Hspa8, Ibsp, Id2, Idi1, Ipo7, Irf7, Isca2, Isyna1, Kcna2, Klc1, Klf4, Klf6, Lamtor1, Larp4b,
LOC120101643, LOC120102456, LOC302085, LOC679725, Lrrfip2, Lypla1, Lypla2, Lyrm1, Maml3, Manf, Map2k1, Map2k5, Map3k12, Mdh2, Med1, Mgat2, Mgat3, Mgst1, Mrpl32, Mrpl41, Mrpl43, Mrpl45, Mrps7, Msmo1, Msrb1,
Mtdh, Mtpn, Naxd, Ncapd2, Ncbp1, Nherf1, Nit1, Npm1, Nptn, Nqo1, Nsdhl, Nsun2, Odc1, Orai1, Osbp, Oser1, Osgin1, Ostf1, P4ha1, Pacsin2, Pcna, Pdia3, Pdlim5, Pdpk1, Pgam1,
Pgap6, Phb2, Pitpnb, Pkp2, Pnpla2, Ppdpf, Ppp1cc, Ppp1r3c, Ppp3r1, Prdx1, Prph, Psma5, Psmb3, Psmb7, Psmc1, Psmd13, Psmd2, Psmd3, Psme4, Pts, Pxmp4, Qki, Rab11a, Rab11fip5, Rab24,
Rab5a, Rab6a, Rai14, Ran, Reep6, RGD1563521, RGD1565157, Rheb, Rhoa, Rhog, Rmi1, Rnf10, Rpl12, Rpl23, Rpl6, Rps15, Rps19, Rps20, Rraga, Sap18, Sar1b, Sars1, Sec22b, Serpina10, Serpina3c,
Serpind1, Sertad2, Sfpq, Shmt2, Sirt7, Slc22a18, Smox, Snx5, Sod2, Spsb1, Srxn1, Stat2, Stat3, Stt3b, Sub1, Sult1a1, Tars1, Tent2, Tfrc, Tmed7, Tmem205, Tnfrsf12a, Tnpo3, Tprg1l, Tpt1,
Trex1, Trim27, Tubb4b, Txn1, Txnip, Uba2, Ube2f, Ube2g1, Ube2g2, Ube2j2, Ube2r2, Ube2z, Ubqln1, Ubr7, Urm1, Usp18, Utp3, Vdac2, Vegfa, Wbp1l, Wdr45, Wsb2, Xpc, Yars1, Ybx1,
Yrdc, Ythdf1, Zbtb7a, Zwint

Down-regulated or lower (321):
Aasdhppt, Abcb11, Acaa2, Acad8, Acot9, Acp2, Acp6, Adi1, Adprs, Adtrp, Ak3, Akr1a1, Alb, Alg5, Anapc5, Apoa1, Apoa5, Arf5, Arl2bp, Arl6, Armcx3, Arpin, Asns, Atp5f1c, Atp5f1d,
Atp5mc2, Atp5mc3, Atp5pb, Atp5po, Atp6ap2, Atp6v1f, Babam2, Bag2, Bcas2, Bola1, Bri3, Btf3, Btg2, C13h1orf115, C1h11orf58, C1h11orf98, C1qbp, C2, Camk1, Cbr4, Ccdc47, Cd14, Cd1d1, Cd63, Cdc42,
Cdh1, Cfi, Churc1, Cib1, Cidea, Cisd1, Cldn3, Clu, Cnih4, Cnpy3, Coa5, Commd8, Comt, Coprs, Cops4, Cops6, Cops9, Cox17, Cp, Cpb2, Cpne3, Csrp1, Cstb, Ctsf, Cxcl1,
Cxxc5, Cyb561, Cyp2c22, Dars1, Ddx1, Ddx54, Degs1, Depp1, Dio3, Dis3l, Dmac1, Dnaja2, Dnase2b, Dnlz, Dpagt1, Dusp3, Dync1i2, Dynll2, Dynlt3, Ebpl, Echdc1, Eef1b2, Ei24, Emc3, Ephx1,
Esd, Fads1, Farsb, Fbxo6, Fbxo7, Fkbp11, Fkbp1a, Flna, Fundc1, G0s2, Gadd45a, Gc, Gdi2, Glod4, Gpnmb, Gstm1, Gstp1, Gusb, Gypc, Hikeshi, Hmgn1, Hmgn3, Hmox1, Hnrnpa1, Hp,
Hspe1, Ilk, Itih3, Itm2c, Jtb, Kat2b, Kdelr1, Kgd4, Pnp, Lage3, Lamp1, Laptm4b, Ldha, Ldhal1, Lgals3, Lhpp, Lias, Lig1, Lmbrd1, LOC685548, Lsm5, Lsr, Lurap1l, Lyplal1, Manba,
Mat2b, Mgat4b, Mgmt, Minpp1, Mpc1, Mrfap1, Mrpl11, Mrpl15, Mrpl16, Mrpl42, Mrpl9, Mrps18b, Mrps23, Mrps30, Mrps33, Mrps35, Myadm, Myh9, Nae1, Ndufa3, Ndufa5, Ndufb8, Nedd4, Nfe2l2, Ninj1,
Nipsnap1, Nipsnap3a, Nme2, Nme6, Nnt, Npepl1, Nsmaf, Nudt18, Nupr1, Nxt1, Osbpl9, P4ha2, Pacc1, Pacsin3, Paics, Papolb, Pdcd6ip, Pdcl3, Pecr, Perp, Pfdn5, Pgk1, Phlda3, Pkdcc, Plin3,
Plpp2, Pmvk, Pole4, Polr1h, Polr2g, Pon2, Ppp2r1b, Prdx2, Prdx4, Psma1, Psma2, Psme1, Psme2, Psmg1, Pttg1ip, Rab17, Rab29, Rack1, Rarres2, Rbis, Rbm8a, Rbp1, Rbpms2, Rdh11, Rexo2,
RGD1561181, RGD1564906, Rhoc, Rnaset2, Rnf130, Rnls, Rnpep, Rnps1, Rpl10, Rpl10a, Rpl29, Rpl32, Rpl39, Rps10, Rps11, Rps17, Rps3a, Rps8, Rpsa, S100a16, Sc5d, Sccpdh, Sdhb, Selenbp1, Selenof,
Selenoh, Selenop, Serpina3n, Sf3b2, Shfl, Slc16a3, Slc17a5, Slc39a8, Slc3a2, Slc40a1, Smim14, Smpd1, Snrnp27, Snrpel1, Snw1, Spcs3, Spp2, Stap2, Suclg1, Sumo3, Swi5, Tagln2, Tceal8, Tceal9, Tes,
Tgif1, Thap3, Timm13, Tm4sf4, Tm9sf1, Tmbim6, Tmed10, Tmed2, Tmem147, Tmem14c, Tmem176a, Tmem256, Tmem50a, Tpm4, Tram1, Trappc1, Trappc5, Tslig2, Tspan12, Tspan3, Tspan31, Ttn, Tubb5, Txndc15, Uap1l1,
Ube2e2, Ubl3, Ubl4a, Uckl1, Ufsp2, Ugp2, UGT1A6, Uqcrc2, Urah, Urod, Vdac3, Vmp1, Vps25, Vps29, Vps36, Vtn, Wbp2, Wdr83os, Ybx3, Zfp219, Zfp36l1
